# LJP005 HCC515 24H-CYT387-10

Organism: Homo sapiens
Source: Enrichr library LINCS L1000 Chem Pert
Set type: genes differentially expressed after treatment with a drug or compound
Resource: https://clue.io/

Up-regulated or higher (63):
- ABCB6 (ATP binding cassette subfamily B member 6 (LAN blood group))
- ACTC1 (actin alpha cardiac muscle 1)
- ADIRF (adipogenesis regulatory factor)
- ALCAM (activated leukocyte cell adhesion molecule)
- ASNS (asparagine synthetase (glutamine-hydrolyzing))
- ATP2B1 (ATPase plasma membrane Ca2+ transporting 1)
- ATP8A1 (ATPase phospholipid transporting 8A1)
- CA12 (carbonic anhydrase 12)
- CDKN1C (cyclin dependent kinase inhibitor 1C)
- CHST2 (carbohydrate sulfotransferase 2)
- CLU (clusterin)
- CPM (carboxypeptidase M)
- CRISP3 (cysteine rich secretory protein 3)
- CYFIP2 (cytoplasmic FMR1 interacting protein 2)
- CYP1B1 (cytochrome P450 family 1 subfamily B member 1)
- DAPK1 (death associated protein kinase 1)
- EEF1A2 (eukaryotic translation elongation factor 1 alpha 2)
- EGR1 (early growth response 1)
- EHD3 (EH domain containing 3)
- EMX2 (empty spiracles homeobox 2)
- ENPP2 (ectonucleotide pyrophosphatase/phosphodiesterase 2)
- ETV1 (ETS variant transcription factor 1)
- FBP1 (fructose-bisphosphatase 1)
- FKBP14 (FKBP prolyl isomerase 14)
- FNBP1L (formin binding protein 1 like)
- FRY (FRY microtubule binding protein)
- GATA2 (GATA binding protein 2)
- GATA3 (GATA binding protein 3)
- GRIA2 (glutamate ionotropic receptor AMPA type subunit 2)
- GUCY1A1 (guanylate cyclase 1 soluble subunit alpha 1)
- GULP1 (GULP PTB domain containing engulfment adaptor 1)
- ID4 (inhibitor of DNA binding 4)
- IFI30 (IFI30 lysosomal thiol reductase)
- INSIG1 (insulin induced gene 1)
- KIF5C (kinesin family member 5C)
- KLF2 (KLF transcription factor 2)
- LGR5 (leucine rich repeat containing G protein-coupled receptor 5)
- LONP2 (lon peptidase 2, peroxisomal)
- MAMLD1 (mastermind like domain containing 1)
- MAN1A1 (mannosidase alpha class 1A member 1)
- MET (MET proto-oncogene, receptor tyrosine kinase)
- METRN (meteorin, glial cell differentiation regulator)
- MPPED2 (metallophosphoesterase domain containing 2)
- ORM1 (orosomucoid 1)
- PENK (proenkephalin)
- PFKL (phosphofructokinase, liver type)
- PGD (phosphogluconate dehydrogenase)
- PRKCH (protein kinase C eta)
- PRUNE2 (prune homolog 2 with BCH domain)
- PSAP (prosaposin)
- PTN (pleiotrophin)
- RETREG1 (reticulophagy regulator 1)
- RTN1 (reticulon 1)
- SCG2 (secretogranin II)
- SCRG1 (stimulator of chondrogenesis 1)
- SERPINA1 (serpin family A member 1)
- SGCB (sarcoglycan beta)
- SLC25A14 (solute carrier family 25 member 14)
- SNX11 (sorting nexin 11)
- SOX11 (SRY-box transcription factor 11)
- TIAM1 (TIAM Rac1 associated GEF 1)
- TMT1A (thiol methyltransferase 1A)
- USP6NL (USP6 N-terminal like)

Down-regulated or lower (29):
ACSL3, ADAM9, APOBEC3B, ASPM, ATAD2, CCNB2, CFB, CFD, CLEC2B, CXCL14, DNAJA3, DNM1L, EFEMP1, FABP4, FSTL1, GALNT6, HLA-DQA1, HLA-DQB1, IGFBP7, KIF14, KLF10, KRT14, LGALS1, LTB, MYBL1,
OLFM4, SLC16A3, TOP2A, VCAM1
